Organism: Homo sapiens
Source: Enrichr library Sciplex Drug Perturbation Signatures 2025
Set type: genes differentially expressed after treatment with a drug or compound
Resource: https://jaspar.elixir.no/

Up-regulated or higher (499):
ABCC5, ABHD17C, ABL1, ACAD10, ACBD3, ACER2, ACTR10, ADAMTS19, ADCY9, ADIPOR2, ADRM1, AFF1, AHCYL2, AKR1A1, AKR1B10, ALCAM, ALDH1A1, AMBRA1, AMFR, ANK3, ANKIB1, ANTXR1, APP, ARB2A, ARHGAP26,
ARHGAP44, ARHGAP5, ARHGDIA, ARHGEF28, ARID2, ARID5B, ASPH, ASPSCR1, ATAD2B, ATF7IP2, ATG7, ATOSA, ATP1B1, ATP1B3, ATP5MC2, ATP6V0D1, ATXN2, ATXN7, AVL9, BASP1, BCAR1, BCAS2, BCAS4, BCKDHB, BCL2L1,
BIRC6, BMPR2, BRI3BP, BTBD7, BUB3, CA12, CAB39, CALCR, CALU, CAMK2G, CAMKMT, CAMSAP3, CAPN1, CBFB, CC2D1A, CCAR1, CCND3, CCSER1, CCT3, CCT7, CD63, CDC25B, CDC27, CDC37, CDC42,
CDK4, CEP128, CEP170, CERS2, CERS4, CFAP161, CHPT1, CLIC3, CLIC4, CNKSR3, CNST, COG7, COL12A1, COL4A5, COL5A1, COPS5, CPA6, CPSF6, CSNK2A2, CSTPP1, CTNND2, CTSD, CUX1, CXXC5, CYB5D2,
CYFIP1, DCBLD2, DCDC2, DCPH1, DDB2, DDX24, DDX52, DENND1A, DENND4C, DFFA, DHCR7, DIAPH1, DIDO1, DIP2C, DMXL1, DNAJB6, DNAJC13, DNASE1, DNM2, DNMBP, DOCK6, DPF2, DRAM1, ECD, ECSIT,
EEIG1, EFCAB14, EFHD1, EHMT2, EIF2AK1, EIF2B2, EIF4G3, ELMOD3, ELOF1, ELOVL2, EMB, EPC2, EPHA6, EPHA7, EPHX1, ERBB4, ESR1, ETF1, ETFA, EXOC4, EXOC6B, FAM107B, FAM168A, FAM174B, FAM193B,
FAM219A, FAU, FBP1, FBXW11, FDFT1, FGF13, FHIP1A, FKBP4, FMN1, FNBP1, FOCAD, FREM2, FRMD3, FUBP3, FUT8, GALNT1, GALNT6, GALNTL6, GBE1, GCLC, GFPT1, GIGYF2, GINM1, GIPC1, GLUL,
GMDS, GNGT1, GOLGB1, GPATCH2, GPBP1, GPBP1L1, GPC6, GPR137, GPR137C, GPRC5A, GRB2, GREB1L, GSK3B, GSPT1, GSTM3, GTF2F2, H2AC6, H3C4, HADHA, HDHD3, HECTD4, HERC3, HID1, HNRNPL, HNRNPLL,
HOOK2, HS2ST1, HSDL1, HSPB1, IFI6, IGF1R, IGFBP4, IGFBP5, IMMT, INPP4A, INPP4B, INSIG1, INTS14, IQANK1, IRF2BPL, ISOC1, ITPRID2, KAT6A, KCMF1, KHDC4, KLHL36, KRT16, KRT17, KRT18, KRT19,
KRT8, KTN1, LAMA5, LARP4B, LGALS12, LGALS3, LGALS3BP, LITAF, LLGL2, LMBR1, LRP1B, LSM4, LSR, LTAP1, LTBP1, LUC7L3, LURAP1L, LYPD6B, MACROD2, MAGI3, MALRD1, MAML3, MAN1A1, MAN1B1, MAPK10,
MAPK8IP3, MARK3, MAVS, MAX, MAZ, MBNL1, MBOAT7, MDGA2, MED25, MGAT4A, MICU2, MINDY2, MLH3, MMAB, MRPL57, MRPS11, MSI2, MTCH2, MTO1, MUSK, MYL12A, MYL12B, MYL6, MYO6, MYOF,
NADK, NAV1, NBEAL1, NCAM2, NCOA3, NEDD4L, NF1, NFAT5, NFE2L2, NHS, NIPBL, NOL10, NPEPPS, NR6A1, NRCAM, NRP1, NUP210L, NUP88, NXNL2, OGDH, OPHN1, ORAI1, OSBPL8, OSGIN2, OTUB1,
P4HTM, PACS1, PALLD, PAPSS2, PARD3B, PARD6B, PATJ, PBRM1, PBX3, PCDHB16, PCMTD1, PDE4C, PDE4D, PDS5A, PGCKA1, PHACTR2, PHF21A, PHF3, PHLPP2, PHPT1, PI4KB, PIK3C2A, PITPNA, PLCB4, PLCXD3,
PLOD2, PLPP1, PLXDC2, PPDPF, PPM1D, PPM1G, PPP1R13B, PPP2R5E, PPP6R2, PPP6R3, PRKAR2A, PRR14L, PSD3, PSMA7, PSMD11, PSME4, PSPC1, PTK2, PTPN12, PTPRF, PTTG1IP, QKI, RAB11FIP3, RAB14, RAB7A,
RABEP1, RABGAP1, RAD23B, RAD9A, RANBP10, RAPH1, RB1, RBFOX2, RBM6, RELL1, RFX7, RGS17, RGS6, RHOBTB3, RHOC, RNF115, RNF130, RNF24, RNF40, RNFT1, RPL35, RPS28, RPS6KB1, RTN3, S100PBP,
SAFB2, SBF2, SCAF11, SCAF8, SDC4, SDHB, SECISBP2L, SERPINA2, SESN2, SF3B2, SFXN2, SGPP1, SH3GLB2, SIDT1, SIPA1L1, SIPA1L3, SLC10A7, SLC12A2, SLC19A2, SLC25A24, SLC37A1, SLC38A2, SLC39A6, SLC3A2, SMIM14,
SMYD3, SNX29, SNX9, SORT1, SOS1, SOS2, SP3, SPATS2, SPINT2, SPIRE1, SPNS1, SPOPL, SPTSSB, SQSTM1, SRSF4, SRSF9, ST6GALNAC2, STARD10, STARD13, STK38, STRN, STRN3, STX12, STXBP5, TACC1,
TBC1D12, TBC1D17, TBC1D5, TBC1D9, TBL1X, TCAF1, TENT2, TFAP2C, TFF3, THRB, THSD4, TJP3, TMEM127, TMEM135, TMPO, TOGARAM1, TOM1L1, TOP1, TOP2B, TOP6BL, TRAFD1, TRAPPC9, TRERF1, TRIM24, TRIP12,
TRPC4AP, TSC22D1, TUBD1, TULP3, TUT7, TXNRD1, TYK2, UBA6, UBAP2, UBE2B, UBE2K, UBE2R2, UBE4B, UBL4A, UCK1, UGDH, UGGT1, UNK, USP15, USP32, USP34, USP39, USP42, USP47, VDAC2,
VEZT, VPS13C, VPS39, VPS45, VPS4A, VPS51, WASF2, WWP1, XPO4, YIPF2, YIPF4, YLPM1, YME1L1, YTHDF1, YY1AP1, ZBTB20, ZFR, ZFX, ZHX3, ZMAT3, ZMYM2, ZMYND8, ZSWIM6, ZZEF1

Down-regulated or lower (498):
ST3GAL1, SRGAP2, TMEM64, FGFR2, PDZRN3, KDM2B, ZFC3H1, RPL13A, TJP1, NCOA2, WWOX, RPL7L1, PNPT1, ACOT7, NEBL, DDX42, PRKDC, NUCKS1, ZMIZ1, XRCC5, DYRK1A, EEIG2, YWHAE, CYB561, SNX14,
LDLR, SLC4A7, EEF1B2, RPL30, CHEK2, CLDN3, TIAM2, RPS11, NUP107, COX6C, MCCC1, ACTG1, TECPR2, BAZ1A, CCND1, ERC1, CTSB, SERBP1, ZRANB3, WDFY3, DYNC2H1, PRKAR1B, AGAP1, NSD1, THADA,
ADAM17, CMIP, MGA, B4GALT1, DGKH, BBS4, EEF2, CCDC170, MAST4, OSBPL10, DST, PRRC2B, GNA14, DHX15, TUG1, NUFIP2, SULF2, DCLRE1C, UBE4A, RFWD3, HM13, NMD3, RPL38, BMP7, KMT2C,
EID1, ANKRD28, PABPC1, BLM, RPS27, TPM4, TRIM33, SMARCC1, ELP2, UBN2, RPS12, SYT1, EIF2AK2, DAAM1, USP8, COX8A, HUWE1, RPL32, BICDL1, TMEM131, HEATR6, ARMC9, DSPP, ERRFI1, RPLP0,
EMP2, ZNF106, USP37, NUP160, DENR, ITGB5, RASSF3, HACD2, PTPN1, SETX, LOC112694756, CACNA1D, CYRIB, TPM1, TASOR2, FRAS1, SPPL3, PTPRG, IMMP2L, VPS54, KIF4A, NUDCD3, GRHL2, STXBP4, RPS20,
CAPZB, AGO2, FOXA1, FBXO11, DYNC1H1, RPS7, RAB10, FOXP1, KHDRBS1, GLG1, TPD52, RPL8, GOSR1, STX8, PDXK, CHD4, RPS19, NUP214, HSP90B1, TANC1, RUFY2, OGA, DSCAM, TMEM222, TPT1,
RPL4, TRPS1, SERINC3, BMPR1A, KIF20B, ATP2B4, LPCAT1, WWC1, HIVEP1, YWHAZ, NR2F2, RABGAP1L, DSG2, SPATA17, PTMA, GATA3, ZNF609, BCAS3, SIL1, H3-3B, BDP1, GSTCD, RPL15, SGCG, PHF14,
ADGRV1, SMG7, TMEM178B, GAPDH, MAP4K4, FZD6, HLCS, TPX2, PITPNC1, HNRNPUL1, MTSS1, SFPQ, SRRM2, MRPS25, HMCN1, EZR, NIN, TMOD3, CDH15, VTI1A, NT5C2, LONRF2, APBB2, PRTG, SEC63,
BBX, RPRD2, TP53, EGR3, STAT1, TMEM150C, ENOSF1, ROBO1, MZT2A, EPS15L1, ST8SIA4, XPO1, RPS8, RPL19, SBNO1, RAB6A, RPL18, PLCD3, MGMT, IST1, IRS1, TASP1, KDM2A, LSG1, THEM4,
RPL37A, TCERG1, PURB, WAPL, RSU1, RPL29, ELAPOR1, OST4, SLC38A6, VPS72, TRIM37, FTH1, SHISA9, ZNF652, EIF3A, CENPB, MDN1, MYO16, MRPL13, CTNNB1, ATP9A, MED12L, PRR11, RPS17, XPC,
TSEN2, SVIL, VMP1, MMS19, HSP90AA1, PLK2, RMND5B, TUBGCP2, PRKCSH, SLC7A2, AK1, BCAS1, METAP2, NOS1AP, ZDHHC20, RPLP1, ACTN1, DCAF7, MRTFB, CHD7, MYO5A, ERBB3, MTDH, PDSS2, SPTLC2,
H1-10, XRCC3, CARMIL1, GFRA1, SCAPER, RANBP17, CHLSN, GAB2, SYTL2, RUNX1, SIMC1, CALM1, ITGA2, ZER1, SMAD5, HIF1A, DOCK1, SNX5, IER3, TFF1, DLG1, WDPCP, FBXL17, GRAMD1A, DECR1,
CUL5, PRPF6, HSP90AB1, PLCB1, MAPK1, RPL6, RPS6, NUP155, DAD1, CCNI, PIEZO1, FGF12, PCDH7, TMEM164, MON2, PLXNA4, ATG10, CAMK2B, UBA2, PPIG, CPNE3, CDC14A, AUTS2, BTN3A3, TRAP1,
HERC2, GNAQ, NASP, PCBP3, RREB1, MKI67, GALNT3, RLF, NEDD4, FLNA, RPL12, MED13L, MREG, SEC11A, SLC43A2, LTN1, KSR2, PIK3CB, CKAP5, ATAD2, PREX1, RPSA, STK24, DTNB, TCOF1,
RBL1, RBMS1, ACBD6, NUDC, PCLO, RPS15, TPD52L1, RPS2, TMSB4X, CALR, CBFA2T3, EXT1, ACSL3, RPS24, MYADM, RPS25, TCF25, AKAP9, RPL31, MCL1, PSMD6, FNBP4, GSE1, TIMM50, ABHD2,
TOMM20, VPS53, COG5, NUP210, CASK, RAD51B, PFDN4, AREG, NDUFAF2, ITGB1, GALC, RPS3, ENAH, PCBD2, RBM3, THOC2, RXRA, SDK1, ECPAS, ATXN7L1, RPL7A, LAMP1, PUS7, ARHGAP11B, SON,
EPHA4, RPLP2, LARP1, NHERF1, CENPE, RPL35A, BRIP1, RPS6KA3, CLDN7, ZNF217, ELOVL6, NECTIN2, LNX1, KMT2A, ADARB1, AHCTF1, MYO10, BPTF, XBP1, SNRPD2, EIF3D, RACK1, PSMD12, BCL2, HNRNPA1,
MACC1, KAZN, RPS9, SLC7A1, SPOP, KAT6B, PTPRK, ANKRD11, TATDN1, PROC, RHPN2, EIF4G1, RC3H2, JMJD1C, TMEM120B, NPM1, SH3BP5, PARP14, MPHOSPH10, TRIM28, RPS6KA5, MUC16, VPS13B, ZKSCAN1, SIN3A,
TANC2, EIF2S1, DHX36, EVL, TUFM, CTNNA1, ATXN7L3B, HIPK2, SLC16A6, FARS2, CALM2, SCAI, SYAP1, JARID2, SSR1, RPS18, SCLT1, TRIM25, GPHN, VCL, VSIG10, POTEF, TMX1, DNAAF9, PRKCE,
NFIB, IVD, CMSS1, CLTC, ARID4B, RPL23, TPR, MACF1, PDIA6, RPL10A, LPP, EFR3A, ARIH1, RIGI, TBL1XR1, IQGAP1, INSR, NHP2, NCAPD2, MIDEAS, RERG, AGR2, IGF2R

Gene list: MCF7 PCI-34051 100NM 24H
